Gene set: CPC014 HEPG2 6H-BRD-U00779237-10.0
Species: Homo sapiens
Database: Enrichr library LINCS L1000 Chem Pert
Set type: genes differentially expressed after treatment with a drug or compound
Resource: https://clue.io/

Up-regulated or higher (76):
AAMDC, ABHD2, ACAA2, ADAM17, ADCY9, AFF1, AGER, ALMS1, APMAP, APOOL, ARHGAP19, ARHGAP22, ASCL1, BBIP1, C11orf71, CCDC59, CDC14B, CDK10, CHCHD7, CHML, CLCNKB, COCH, COPZ1, CPNE6, CYP2R1,
DNASE2, ECEL1, ELOC, EPS8L2, FGFR3, GABRP, GRM5, IDH3A, IER3IP1, IQCC, IQCH, ITGA2B, ITGA8, ITGB3, KAZALD1, KCNQ2, LIMCH1, LRP3, MAP4K1, MAPRE3, MRPL24, NABP2, NFIB, NOS2, NPAS1,
NPAS2, NR3C1, NR3C2, P2RX5, P2RY14, P2RY2, PPID, PPP1R7, PRAMEF11, PRCP, PSG1, PTPN13, QKI, RASA1, RBCK1, RFPL3, SEPTIN6, TAFAZZIN, TGFB2, TM4SF1, URI1, WFDC8, YWHAH-AS1, ZBTB24, ZFAND5,
ZNF512B

Down-regulated or lower (133):
CLPTM1 AKAP13 BSPRY LINC00652 SIKE1 NPEPL1 RFPL2 GATA3 SOX11 GOLGA2 CCN2 SLC22A1 INPP1 APOE KLHL21 MBOAT7 ANXA5 CYP4A11 GALNS FKBP4 AQP4 RPL18 DNAJA3 ZNF586 HDGFL3
HIP1R CTRL SGCB DDX19A GPX7 ERAP1 HLTF CTSD RECK MNAT1 FBXL12 BCAN MELK DMAC2L SSTR3 FFAR3 BRCA2 CBR3 DAXX BFAR TMEM97 SPR AKT3 SH3BP5 CDK5R1
BTG3 AUP1 USP14 DAAM1 PTK2B GNAI3 EED IGHM ATP8B4 CYLD VCL TP53BP1 EDNRB SYPL1 ASB1 HROB ICAM3 CUL4B HLF ERGIC3 CALU PXDC1 RFX1 EML3 GBX2
WASHC5 SMNDC1 IGSF9B GGTLC2 KIF14 FDFT1 CELSR1 CD163 ACO1 DPP6 CYP27B1 PFKL TMCO1 AQP3 DAP ARL4D JMJD6 BNC2 STAT3 GNAS GABRR2 APRT OXA1L HEBP1 AP3S2
DEPDC5 ARHGAP25 PLXNA1 HOXD10 SPAG7 TOMM70 BAG4 ATP2C1 CCKBR HSPH1 DLK1 GUCA1A CHI3L1 ISOC1 ABCC3 CBX8 KHDC4 LIPA RHOV DSN1 NMT1 ACADL APOC4 PKLR GJB1
JADE2 PAXBP1 ADCK2 SORBS3 CASP3 AUH CHRNA5 RPN1
